Gene list: CPC004 A375 6H-BRD-K87343924 (wortmannin)-10.0
Species: Homo sapiens
Database: Enrichr library LINCS L1000 Chem Pert
Set type: genes differentially expressed after treatment with a drug or compound
Resource: https://clue.io/

Up-regulated or higher (82):
- ITGB5 (integrin subunit beta 5)
- DPM2 (dolichyl-phosphate mannosyltransferase subunit 2, regulatory)
- B9D2 (B9 domain containing 2)
- ARHGEF15 (Rho guanine nucleotide exchange factor 15)
- APOE (apolipoprotein E)
- ERLIN1 (ER lipid raft associated 1)
- APPBP2 (amyloid beta precursor protein binding protein 2)
- KNL1 (kinetochore scaffold 1)
- ELAVL1 (ELAV like RNA binding protein 1)
- CFLAR (CASP8 and FADD like apoptosis regulator)
- HNRNPH2 (heterogeneous nuclear ribonucleoprotein H2)
- CFH (complement factor H)
- COL1A1 (collagen type I alpha 1 chain)
- POLD4 (DNA polymerase delta 4, accessory subunit)
- TFDP1 (transcription factor Dp-1)
- PKP3 (plakophilin 3)
- HLF (HLF transcription factor, PAR bZIP family member)
- ELOVL5 (ELOVL fatty acid elongase 5)
- NPR2 (natriuretic peptide receptor 2)
- SMC1A (structural maintenance of chromosomes 1A)
- SOX11 (SRY-box transcription factor 11)
- DERA (deoxyribose-phosphate aldolase)
- ILK (integrin linked kinase)
- TMCO1 (transmembrane and coiled-coil domains 1)
- NR0B2 (nuclear receptor subfamily 0 group B member 2)
- DPYD (dihydropyrimidine dehydrogenase)
- ATG10 (autophagy related 10)
- LILRB3 (leukocyte immunoglobulin like receptor B3)
- GOLGA2 (golgin A2)
- BTN3A2 (butyrophilin subfamily 3 member A2)
- DPT (dermatopontin)
- NQO2 (N-ribosyldihydronicotinamide:quinone dehydrogenase 2)
- CCR9 (C-C motif chemokine receptor 9)
- PLXNA1 (plexin A1)
- AGRN (agrin)
- NOSIP (nitric oxide synthase interacting protein)
- HIGD1B (HIG1 hypoxia inducible domain family member 1B)
- CDV3 (CDV3 homolog)
- AKIRIN2-AS1
- CDC45 (cell division cycle 45)
- ATG9A (autophagy related 9A)
- ATP5F1D (ATP synthase F1 subunit delta)
- SYNGR3 (synaptogyrin 3)
- CNMD (chondromodulin)
- GCLC (glutamate-cysteine ligase catalytic subunit)
- ARHGEF3 (Rho guanine nucleotide exchange factor 3)
- POLE2 (DNA polymerase epsilon 2, accessory subunit)
- GPATCH8 (G-patch domain containing 8)
- NNT (nicotinamide nucleotide transhydrogenase)
- AGL (amylo-alpha-1,6-glucosidase and 4-alpha-glucanotransferase)
- CHD4 (chromodomain helicase DNA binding protein 4)
- CEP85 (centrosomal protein 85)
- CREB3L1 (cAMP responsive element binding protein 3 like 1)
- ARID1A (AT-rich interaction domain 1A)
- MPC2 (mitochondrial pyruvate carrier 2)
- HFE (homeostatic iron regulator)
- CARMIL1 (capping protein regulator and myosin 1 linker 1)
- CCDC106 (coiled-coil domain containing 106)
- LDB3 (LIM domain binding 3)
- CSPG4 (chondroitin sulfate proteoglycan 4)
- HDGFL3 (HDGF like 3)
- ID2 (inhibitor of DNA binding 2)
- CAPN10 (calpain 10)
- MACROH2A1 (macroH2A.1 histone)
- SORBS3 (sorbin and SH3 domain containing 3)
- PTK2B (protein tyrosine kinase 2 beta)
- VAV3 (vav guanine nucleotide exchange factor 3)
- GREM2 (gremlin 2, DAN family BMP antagonist)
- PRG4 (proteoglycan 4)
- ATP2C1 (ATPase secretory pathway Ca2+ transporting 1)
- HSD17B11 (hydroxysteroid 17-beta dehydrogenase 11)
- CRYGC (crystallin gamma C)
- CEBPD (CCAAT enhancer binding protein delta)
- CR2 (complement C3d receptor 2)
- AQP1 (aquaporin 1 (Colton blood group))
- CEP72 (centrosomal protein 72)
- CRYGB (crystallin gamma B)
- ECD (ecdysoneless cell cycle regulator)
- AKR1A1 (aldo-keto reductase family 1 member A1)
- NR0B1 (nuclear receptor subfamily 0 group B member 1)
- BCL10 (BCL10 immune signaling adaptor)
- BRS3 (bombesin receptor subtype 3)

Down-regulated or lower (63):
C2 AP2B1 IGFBP1 ATP6V0E1 CCDC30 C14orf93 MARS1 AGPAT5 CREBBP MELK NPAS2 ADK ALDOA NOS2 CPOX ELK4 SCP2 CASKIN2 GABBR1 MPP3 ANXA7 AGPAT1 BGN BRD3OS ARFIP1
DUSP4 ELAVL4 CDC6 BCLAF1 FOXN1 HAUS7 CCL18 POU2F2 CHST3 CD163 TAPBPL JMJD7 HTR3A ZNF586 HUNK DRAP1 LINC01565 OXCT1 BSPRY HSPH1 BTD KRT31 ANKS1A EPRS1 CEP135
ARHGAP25 LAMP5 LMX1B CTTN ADH5 BBLN TBC1D1 GLB1L PARM1 ARHGEF2 GNPDA1 DRAM1 COL6A1
